# Dabrafenib_NCI-H1792

Organism: Homo sapiens
Source: Harmonizome dataset Tahoe Therapeutics Tahoe 100M Perturbation Atlas
Set type: drug perturbation
Association: gene-drug perturbation associations by differential expression of gene following drug perturbation
Measurement: gene expression by RNA-seq

Dabrafenib perturbation in NCI-H1792 cell line (Tahoe Therapeutics)

Increased expression (100):
VIM, AKAP12, LOXL2, IGFBP3, TIMP1, ABTB2, FN1, ITGA2, GRB10, ANGPTL4, NDRG1, STC1, RPL19, PPP1R15A, SOD2, EXT1, HSP90AA1, PDGFA, MYC, RPS12, LDHA, SEPTIN9, B2M, CAMK1D, NFATC2,
MYO10, CDCP1, ECE1, TMSB4X, HIPK2, PLIN2, MACF1, PYGL, ITPR1, SMAD3, HIVEP2, PALM2AKAP2, MYH9, TFPI2, HMGA1, LAMC1, RPS8, APLP2, EIF1, BNIP3, HNRNPA1, AADAC, ATP2B4, LOC102724023, PHLDA1,
BHLHE40, CD44, RPL31, NAV2, PRSS23, RPL37A, RPL11, CAPN2, ALCAM, RPS17, ZSWIM6, PLOD2, RNF213, MCL1, RPS27, RPL7, BNIP3L, EIF2AK2, ARL4C, PLEC, IRAK2, ATP2B1, SFTPA2, EEF1G, SQSTM1,
NHS, ANTXR2, FTH1, GFPT2, NAP1L1, KRT19, OPTN, ENO1, ANKRD28, SERPINE1, FAM107B, LRRFIP1, RAI14, TGM2, S100A6, MAP4K4, MYADM, BACE2, ANXA2, S100A10, VEGFA, CA12, RPS3, PABPC1, ICAM1

Decreased expression (100):
NAMPT PDE4D HSPA5 RBM39 HSP90B1 SDK1 ELL2 HIF1A UBR5 GAPDH FNDC3B NCOA7 GPRC5A RICTOR CD55 OSMR UBC OGA VMP1 KDM2A PRELID2 RBMS3 NPC1 USP34 GPC6
GLCCI1 WSB1 KDM3A KMT2C IMMP2L ZNF292 UBA6 CSGALNACT1 ETV6 PTMA CNOT2 NRG1 WDR45B PCBP2 IER3 ZMYND8 CDH2 PARP8 ITCH TAS2R14 PIK3C2A CTNND1 NF1 ZFAND3 SPAG9
KCTD16 RBPJ NEK7 BASP1 PDIA3 PTPN12 SPRED2 MBD5 ARHGEF12 ZBTB20 ATP13A3 MARCHF6 STRN3 TBL1XR1 ITGB1 TFPI RAB1A JMJD1C FOXO3 PTGS2 PHIP AHNAK DNAJC1 OXSR1 ZNF804A
METTL15 TMEM263 MON2 PID1 NBAS UGCG LIMCH1 MAP3K2 COG5 DPYD PHF21A MORF4L2 RERE PARD3 SRGAP1 NFAT5 LMAN1 NUCKS1 TRPC4AP ARF4 DLG1 TM4SF1 PAFAH1B1 SRP54 HELZ
